Organism: Mus musculus
Source: Enrichr library RNAseq Automatic GEO Signatures Mouse
Set type: genes differentially expressed between conditions of a GEO RNA-seq study

Up-regulated or higher (250):
9930012K11Rik, Abcg1, AC152063.15, Acan, Acbd6, Acp3, Acsf2, Acta2, Actg2, Acvr2a, Add3, Adra1b, Aebp1, Alcam, Aldh1a1, Aldh7a1, Alpk2, Ang, Ankk1, Anks1b, Antxr1, Aoc1l1, Apba1, Apela, Aqp5,
Arnt2, Asap3, Asic3, Aspa, Ass1, Atp1b2, Bahcc1, Bend4, Bex1, Bhmt, Bmp7, Brinp2, C1qtnf2, C1ra, C1s1, C2, Calcb, Cbx2, Cbx8, Cd276, Cd59a, Cd81, Cdh2, Cdh4, Cgn,
Cldn8, Cnep1r1, Col18a1, Cpeb2, Cpne4, Cpz, Crabp2, Csdc2, Csrnp2, Cxcl14, Cxxc5, Cyp11a1, Cyp46a1, Cyp4x1, D630045J12Rik, Dcdc2a, Ddr1, Dipk2a, Dlk1, Dmrta1, Dnase2a, Dse, Dstn, E2f8, Edn1,
Efnb1, Eif3m, Emilin2, Eno2, Enpp3, Epb41l5, Epcam, Ephx2, Exoc6b, Fads2b, Fam184a, Fcgbp, Flvcr2, Fn3k, Foxq1, Frem2, Fzd10, Fzd7, Gadd45a, Gdpd5, Gm19065, Gm21083, Gm266, Gpr45, Gpx1,
Grid2, Gsdmd, Gulp1, Gsr, Gxylt2, Has2, Hcfc1r1, Hhipl1, Hoxd10, Igdcc3, Igf2, Ikzf2, Ilk, Inhba, Itga3, Itgb8, Kazn, Kcnk12, Klhdc8b, Krt83, Lamb2, Lgalsl, Lima1, Lmcd1, Lmo4,
Ltf, Maf, Marveld1, Mfn1, Mif4gd, Mmd, Mmp23, Msc, Mturn, Mtus1, Myl12a, Ndn, Nebl, Neurl1a, Nexn, Ngef, Nkain4, Nlrp6, Nptn, Nrip2, Ntrk2, Obp2a, Olfm2, Optn, Osr1,
Palld, Palm3, Parva, Pcolce2, Pdlim2, Pdlim7, Pigr, Pkp2, Plat, Plaur, Plekhg3, Plin2, Plxna4, Ppfia3, Ppfia4, Ppfibp2, Prom1, Proser2, Prrg4, Prss35, Ptger4, Rab38, Rab7b, Rap2c, Raph1,
Rasl11a, Rbfox3, Rbpms, Rhobtb1, Rin2, Rnf128, Rnf17, RP24-152F23.5, Rybp, Ryr3, Scara5, Sectm1b, Serinc5, Sfrp5, Sftpd, Shisa6, Shox2, Shroom2, Siglecg, Slc12a7, Slc12a9, Slc15a5, Slc16a4, Slc18a3, Slc22a4,
Slc24a2, Slc26a4, Slc9a2, Slc9a9, Smarca1, Smim10l2a, Sox6, Sox9, Spon2, Src, Srgap1, Srpx, St3gal1, Stxbp5l, Stxbp6, Susd4, Tafa5, Tanc1, Tbx2, Me1, Tcf24, Tgfbr1, Tmem121b, Tmem158, Tmem200a,
Tmem255a, Tnfrsf12a, Tns4, Trim24, Trim9, Trp53bp2, Trpm3, Trpm4, Trpm6, Tspan7, Ttc12, Ttc22, Ttll2, Twist1, Ube2l6, Ugt8a, Unc93a, Usp19, Wls, Wnt2b, Wnt4, Xirp1, Zfp691, Zic3, Zim1

Down-regulated or lower (250):
Nsg1, Cdc25b, P2ry1, Igfbp5, Mims2, Kcnip3, Ssr3, Mras, Frmd4a, Zfp52, Entpd3, Pi15, Slc49a3, Mtrr, Gcnt2, Taf12, Gata3, Kcnip2, Rbp7, Rprm, Trps1, Krt13, Mcpt8, Cadm3, Cmtr1,
Hmbox1, Ivd, Acad9, Abhd15, Fdps, Pik3r3, Nrip1, L3mbtl4, Gpr87, Isyna1, Plcb3, Galnt4, Rnf8, Tshr, Spin2c, Meis2, Tac2, Coro2a, Or51e2, Gpatch2l, Igf1, Sytl3, Zfand4, Clec4e, Serpina3h,
Gnal, Gramd1b, Angptl3, Csgalnact1, Ear2, Cdyl, Icosl, Tiparp, Rasa3, Crip1, Lmntd1, Pcyt1b, Mamld1, Elovl6, Rgs9, Syt11, Wrnip1, Trpa1, Asl, Tent4a, Acaca, Nek2, Slc2a6, Mdc1, Gng2,
Adora2b, Jazf1, Glrx3, Mbnl1, Dhcr24, Fst, Lrrc75b, Tnfaip8l3, Gvin-ps4, Nt5c3, Asb5, Birc2, Saxo6, Jade2, Capn6, Cga, Map3k6, Tbc1d8, Amd1, Kctd12b, Gch1, Arsk, Gm7809, Mybpc2, Nrg2,
Nrg1, Fat4, Atoh8, Atp2b1, Trim2, Enpp1, Unc5c, Scube1, Nin, Sgpp1, Penk, Wfdc6a, Gpr68, Maob, Gli3, Il7, Akr1e1, Isca1, Tmem204, Vipr1, Zfhx4, Il20ra, Cdca7l, Sdk1, Kcnab3,
Myot, Limk1, Pitrm1, Arhgef26, Camk2b, Asic4, Ccdc141, Sh2d4a, Aacs, Cebpa, Sec14l1, Mtnr1a, Trbc1, Frmpd1, Ikzf4, Slc29a1, Elovl7, Mocos, Irak3, Gm2163, Spata31f1b, Cped1, Fmod, Akr1b1, Lrrc3,
Slc6a2, Efcab6, Pdlim3, Cend1, Atp1a2, Lyve1, Nalcn, Sertad4, Nsun2, Col11a1, Fga, Serpina3m, Jam3, Ptgs2, Plcd1, Rgs2, Lypd6, Serpinb1a, Slc7a1, Nupr1, Serpina3i, Pou4f2, Cytip, Mvd, Ncoa7,
Npr3, Hal, Mlkl, Sulf2, Miga1, Fibin, Fam20c, Svep1, Pcp4l1, Hsd17b12, Tnfrsf9, Elovl2, Il15ra, Tll2, DUSP13, Il11ra1, Stard5, Tmem200c, Gfod1, Itm2a, Idi1, G6pdx, Btn1a1, Trpc4, St6galnac3,
Lrrtm1, Rhobtb3, Cyp51, Col6a3, Cd34, Gm43471, Fabp7, Ralgps1, Rnaseh2a, Ppfia2, Pkib, Ankrd13d, Sucla2, Msmo1, Ankra2, Jcad, Sat1, Ryr2, Ro60, Serpinb6c, Pde4b, Slc39a6, Serpina3g, Adamts15, Nup210,
Cd24a, Chn1, Insl6, Itpkb, Unc13c, Tacc1, Cntfr, P2ry6, Svil, Tmem181a, Ccnd3, Cym, Il11ra3, Wscd2, Cenpb, Adissp, P4ha3, Lysmd2, Acsm3, Pard6g, Stk32a, Nusap1, Chl1, Dagla, Socs2

Set: Transforming Growth Beta Decidual GSE154516 1
Study: GSE154516
